# CPC001 PC3 24H-ici-162,846-10.0

Organism: Homo sapiens
Source: Enrichr library LINCS L1000 Chem Pert
Set type: genes differentially expressed after treatment with a drug or compound
Resource: https://clue.io/

Up-regulated or higher (12):
- DYNLT3 (dynein light chain Tctex-type 3)
- ELAVL2 (ELAV like RNA binding protein 2)
- EXOSC4 (exosome component 4)
- KAT7 (lysine acetyltransferase 7)
- NFKBIB (NFKB inhibitor beta)
- TM4SF1 (transmembrane 4 L six family member 1)
- ZNF783 (zinc finger protein 783)
- ZNF787 (zinc finger protein 787)
- ZNF79 (zinc finger protein 79)
- ZNHIT2 (zinc finger HIT-type containing 2)
- ZNHIT3 (zinc finger HIT-type containing 3)
- ZNHIT6 (zinc finger HIT-type containing 6)

Down-regulated or lower (3):
- APEH (acylaminoacyl-peptide hydrolase)
- BABAM2 (BRISC and BRCA1 A complex member 2)
- BAX (BCL2 associated X, apoptosis regulator)
